# 33'5-Triiodo-L-Thyronine-0.1 mg/kg in PEG400-Rat-Heart-3d

Organism: Rattus norvegicus
Source: Enrichr library DrugMatrix
Set type: genes differentially expressed in rat or human cells and tissues after a compound
Resource: https://ntp.niehs.nih.gov/drugmatrix/

Up-regulated or higher (307):
Selenof, Gfm1, Trir, Tfrc, Hspb6, Tagln2, Htra1, Atp5po, Mgp, Tpd52l1, Mcee, Alas1, Ppa1, Mrps31, Sh2d3c, Tmem41a, Txnip, Csrp1, Sik1, Tpt1, Gpihbp1, Tcp11l2, Bsg, Gdi2, Aifm1,
Mrps25, Prkar1a, Cpt2, Stk10, Psmb7, Lgals3, P4hb, Nptn, Atp5pb, Slc38a2, Trappc5, Tubb4b, Myh9, Plat, Fabp4, Hspb8, Usp2, Lyve1, Furin, Aopep, Acta2, Atp5mc1, Tgm2, Racgap1, Cox7a2l,
Crat, Hr, Ldhal1, Gbe1, Ndufaf7, Cdc42, Tpm4, Wdr83os, Mcl1, Eif4a1, Dnajc15, Prdx2, Lcn2, Cebpd, Slc19a1, Tubb5, Cs, Parl, Oxa1l, Ccl2, Ndufb8, Hspa8, Rab5if, Stmn1, Hip1r,
Trappc2l, Depp1, Lynx1, Acadl, Kifc1, Lrrfip2, Tnfrsf12a, Lrpprc, Esam, Bag2, Tnnt2, Ckm, Plk2, Kank1, Myl3, Pcsk6, Phospho1, Afg3l2, Pabir1, Itga7, Zfp36, Nlgn2, Snx3, Atp1a2, Enc1,
Pgk1, Rnf10, Tmem50b, Klf9, Ebf3, Slc25a20, Rpl10a, Nup54, HIST1H4B, Hspe1, Znrf1, Tagln, Osbpl9, Phb2, Tspan12, Mpc1, Ccn2, Ackr3, Pfdn1, Slc25a25, Cd74, Adamtsl4, Ifngr1, Rpsa, Egln1,
Tomm22, Mrpl28, Anapc11, Crem, Per1, Mrpl17, Akap12, Mypn, Gnai3, Fmo1, Nfyc, Casq1, Atp1b1, Fos, Rgs2, LOC686139, Acy1, Aqp7, Mrps35, Tatdn2, Adamts1, LOC120102456, Etf1, Dot1l, Adam15,
Gars1, Ppif, Pdlim1, Ptgr2, Arid2, Pdcd6, Adamts9, Ifrd1, Hacd2, Pacsin3, Il2rg, C1qb, Me1, LOC100125365, Btg2, Prc1, Atp5mc3, Junb, Pdlim3, Cfl1, Pdia3, Ucp2, Lmod2, Hopx, Pnpla2,
Ddx24, Tpcn1, Tacr1, G3bp2, Csrp3, Bola3, Atp5f1d, Chordc1, Adprhl1, Psmc5, Inpp5j, Bok, Ctla2a, Mrps18a, Hacd1, Rpl23, Tmem252, Rps19, Hbs1l, Mfap5, Pdlim5, Idh3g, Ppp2r1b, Mrpl16, Marcksl1,
Mrps23, Rock2, C1qc, Glod5, Cox18, Grpel1, Rhoc, Immt, Cycs, Neurl2, Atf3, Ephx2, Esd, Slc22a1, Mfn2, Itprid2, Arf4, Eef1b2, Slc2a4, Ndufb5, Tmem14c, Babam2, Gfpt2, Baiap2, Pecam1,
Calm3, Gadd45a, Pcbp4, Bag3, Timm23, Bckdk, Fxyd3, Ciapin1, Park7, Acot13, C1qbp, Plekhb2, Etnk1, Pdk4, Fkbp1a, Tmed7, Hmox1, Lage3, Trim35, Actn2, Cdkn1a, Lum, Btbd1, Bpnt1, Eln,
Lmcd1, Stat3, Cox19, Xirp1, Slc25a3, Micos10, Ndufs7, Fitm1, Emc6, Idh3a, Dnpep, Cox5a, Ctbp1, Txn1, Coq9, Cox14, Rapgef5, Dlat, Dcps, Cdkn2c, Morc3, Mtch2, Klhl41, Ran, Amigo2,
Ramp2, Hmgb2, Psmc1, Nudt4, Tsc22d1, Timp4, Acaa2, Bhlhe41, Abra, Klf4, Mrps16, Ndufb10, Tuba1b, Acadvl, Pgam1, Plin3, Rpl12, Ptpn11, Sub1, Dusp8, Palm2akap2, Hspb7, Dph3, Dennd5a, Acsl1,
Mrpl42, Ppfibp1, Col4a1, Mrps9, Chchd3, Inha, Flna

Down-regulated or lower (293):
Ccdc47, Slc4a1ap, Cavin3, Cxcl12, Mylk3, Postn, Ldb3, Acads, Luc7l2, Alas2, Rbm39, Laptm4b, Wsb2, Rps6, Sparcl1, Smim7, Rcan2, Cops4, Aldh6a1, Dsp, Popdc2, Fyttd1, Obscn, Sod2, Macrod1,
Lamb1, Sts, Ccdc141, Use1, Clu, Pecr, Igfbp3, Hltf, Acadm, Pccb, Wdr13, Smyd2, Hsbp1, Gamt, Mif, Tmed2, Sdhd, C10h17orf58, Rrad, Aoc3, Rxrg, Tppp3, Rps17, Mdh2, Smad5,
Cox7b, Acta1, Ivns1abp, Rpl6, Pts, Ywhah, LOC690109, Ddc, Lgals1, Gpc1, Atp5f1a, Nek7, Cav1, Dhrs7c, Lamtor2, Maf1, Rps11, RGD1564906, Akr1a1, Dkk3, Rnaset2, Uqcrc2, Sod1, Fam162a, Ccdc80,
Apoo, Ypel3, Prph, Fbxw5, Maged2, Cxxc5, Bzw2, Zfyve21, Ak3, Hmga2, Ybx3, Cmbl, Timm8a1, Ldaf1, Tmcc2, Nedd4l, Tst, Pxmp2, Tnni3k, Nme2, Dlc1, Cog2, Ybx1, Coa5, Hip1,
Xpo1, Cryab, RT1-Da, Fblim1, Pyroxd2, Uap1l1, Nomo1, Rpl10, C1h19orf81, Ndufs2, Stmp1, Trim72, Dhrs11, Rufy1, Mims1, St3gal6, Tns1, Ddit4l, Clta, Clic2, Efnb3, Slco2b1, Prp2, Dcn, Pln,
Etfb, Akt1, Tmem134, Abi3bp, Ppp1r18, Tmem82, Pacsin2, Cox6a2, Echs1, Echdc2, Zeb1, Zfx, Mat2b, Fam111a, Spink8, Rps15, Hprt1, Hhatl, Xpo7, Dennd2b, Arl8b, Tcea3, Nnt, Hrc, Hspa5,
Slc6a8, Arl2bp, Vegfb, Slc35f5, Ndufs6, Sh3bgr, Degs1, Plpbp, Qki, Cdv3l1, Cidea, Hdip1, Msl2, Dhdds, Coq7, Atp5mc2, Cep85, Psme1, Nfib, Itm2c, Fmc1, Mavs, Uqcrh, Pmp22, Col6a1,
Rnpep, Ivd, Tigar, Hadh, Ndufv2, Ndufb11, Tmem50a, Selenbp1, Nedd4, Acat1, Sypl1, Vdac2, Pde4dip, Bri3, Plxnb1, Lman1, Snw1, Htra3, Mccc1, Pitpnb, Sdhb, C1h19orf12, Jam2, Txlnb, Rmi1,
Ube2b, Naxe, Kat2b, Gypc, Decr1, Igfbp5, Psmb3, Irf2bpl, Rps8, Ptgr1, Fhl2, Dmac1, Arhgap21, Mlip, Kcna2, Atp5f1c, Ssr3, Rtl8a, Cavin2, Cpt1a, Lamtor1, Hmgn1, Sh2b1, Hbp1, Irx4,
Sorbs1, Acox1, Snx33, Chpt1, C20h6orf136, Lix1l, Scn7a, S100a1, Col4a5, Pole4, Tnni3, Nexn, Egln3, Ltbp4, Tle5, Sumo3, Selenow, Anxa5, Ccni, Zfp36l1, Spcs3, Pgap4, Mtus1, Ppp1r14c, RGD1561181,
Vegfa, Dcakd, Ccng1, Jade1, Bpgm, Col6a3, Dnajb6, Tmem204, Ppp1r3c, Kansl2, Plekha1, Pcmtd2, Tmem38a, Kcnk3, Got2, Ccnd2, Rere, Ankmy2, Perp, Prickle1, Rps3a, Nrbp2, Pdp1, Trappc2, Mybpc3,
Retreg1, Mmp15, Fth1, Hadhb, Ugp2, Fbxo22, Rnase4, Anapc5, Ldhb, Fundc1, Thap3, Bgn, G0s2, Gja1, Sptbn1, Sgcb, Ptp4a3, Cd63
